# PNOC

Organism: Homo sapiens
Source: Harmonizome dataset LINCS L1000 CMAP CRISPR Knockout Consensus Signatures
Set type: gene perturbation
Association: gene-gene associations by differential expression of gene A following perturbation of gene B
Measurement: gene expression by L1000 assay

prepronociceptin.  (NCBI Entrez Gene Database, 5368)

Increased expression (250):
DNAJA3 NFKBIE HOPX S100A8 FABP4 CALML5 S100A7 IKBKE GAL CSTA CA2 SCGB2A2 CYB5A EFEMP1 ARNT2 CA12 TMEM45A CST6 GATM MAP7 KRT14 ADM SERPINB5 SERPINE2 HBD
EREG PCNA S100A9 KRT23 RGS13 LOX BBOX1 CXCL11 KANK1 SPRR1B CLCA2 CALML3 CXCL14 CITED2 CRCT1 CDK14 TNC SPINK2 SPINK5 SET DYNLT1 INSM1 SPRR1A AQP3 CXCL10
ABLIM1 ADAMDEC1 SPRR2B DSG1 PTPRZ1 VCAM1 LY6D RFTN1 CYP27B1 LIMA1 E2F2 MTCL1 SLC2A5 PITX1 FABP7 CAMK2N1 SLURP1 ELANE GBP1 DDX21 LCP1 DIPK1A AUTS2 CRYBG1 CPA4
PDE4B PDZK1IP1 SKAP2 CRYAB CGA GALNT14 IVL MARCKS CRIM1 FGFR1 NQO2 PRG2 CD36 IL18 NKG7 RCAN1 CXCL9 SCRG1 SLC6A8 PRKD3 RAB29 BHMT ECHDC3 SLC4A4 CD164
SCGB1D2 IRF8 CST7 TCTA AK4 PJA2 TFPI SCEL ERAP1 SH3BGRL PIP CD59 IL15RA DUSP5 MT2A SOX9 SLC4A1 HNMT CDSN PAPSS2 CELSR1 PURA DUSP2 HILPDA LORICRIN
MREG ADH1B GREM1 LCE2B PHACTR2 MAP3K7CL CALD1 PXDN VPS35 TFEC STK10 BCL11A ENAH DSC1 GZMA SOWAHC KRT16 DPP8 PERP FNDC3B PAICS ORC1 TSPAN12 PPL IER2
TPD52 NPR3 SERPINB3 PPP1R3C IL32 ADIPOQ PGRMC2 PRC1 NXT2 NVL CLC L1CAM KMO FKBP4 PLOD2 TRIM14 PLEK NNMT KRT6B DNAJA1 PCLAF CXCL13 MXI1 TYRP1 BMI1
PSG5 LRRC1 CFH SERPINB2 S100A2 KIF20A CD69 BMAL2 HSPA5 IL36G BCAR3 SWAP70 TARBP1 CST5 PAX5 SUPV3L1 ITPRID2 PKP2 GNG12 ZNF750 TSC22D3 ARG1 CXCR4 PCK1 CD72
ATP10D CALR PDGFD VAMP8 AUH LGALS13 TMEM158 AQP5 YTHDC2 RET OLR1 PSMD10 ST3GAL1 PRF1 HMGCS2 CLCN3 FOXF1 IMPA2 SH2D4A SLC39A8 CCL8 SEPTIN10 KRT2 FBXO28 HMOX2
TRIM16 FAM193B RAB4A CCL19 AIM2 UBE2I MYO6 CENPE CD34 CCNE2 EPB41L4B KCNN4 COMMD10 RHOA SLC31A2 KRT1 KRT17 SRD5A1 VOPP1 HBS1L CASP7 KRT6A CD79B NHERF1 STX7

Decreased expression (249):
ADI1, PCP4, MDK, DLK1, GNAS, OLFM4, TSPYL5, CES1, SERPINA1, RPS4Y1, AGR2, ASRGL1, KRT19, LGR5, RAMP1, MSLN, SLC39A4, NEFH, ZNF589, PAK1, UCP2, ID1, PRAME, AKR1C3, S100P,
PEG3, ANPEP, ALDH1A2, CYBA, ZNF423, CSGALNACT1, TAX1BP3, DACH1, RNF144A, CRISPLD2, LGALS1, CDCA4, GREB1, DHRS2, SERINC5, PTN, GAB2, MAP2K6, BLTP2, TFF1, ABAT, PTPRN2, MS4A6A, NPTX2, F13A1,
WFDC2, SVIL, PENK, CHP1, MGP, GPX7, CYP4B1, TFPI2, KRT18, EPHX1, ZDHHC11, AKR1C2, STEAP1, TPPP3, BGN, MAGED1, SLC19A2, CD9, PCCA, PELI2, CDH1, MX1, ARG2, RCBTB2, KLF5,
LEF1, PNMA8A, NPY, TCIM, SPINT2, AOC1, PLD3, SERPINF1, SNAP25, SOX17, SLC16A5, PCDH9, CDC42EP3, NID1, EDNRA, IFI6, TFPT, ZNF331, IGFBP2, CLEC11A, ISG15, TAC1, COL14A1, LILRA2, FAM107A,
ARID4A, ITPK1, FOSL2, STC1, ACP5, CXCL1, LAMC2, EPHB2, ALOX5, MAOA, CAPN6, CEP15, FUCA1, HS3ST2, MXRA5, CFI, EPHA4, EFNB2, LEFTY1, NUTF2, PDZRN3, AFP, MYL6B, CTSE, FRZB,
SYBU, ABHD2, TMC5, C5AR1, ACSL3, COL6A2, SERPINA3, MLPH, IRS2, VWF, REC8, HLA-DQA1, ST18, CD302, ESR1, QPCT, CCL20, TBX3, COL21A1, DDR2, LCN2, CD4, ELF3, EGFL6, IL17RB,
THBS4, LGALS3, TADA2A, MAP9, AHCY, SCUBE2, ICAM2, UCHL1, CUX2, GEM, RELB, ITM2C, GPC3, CLDN3, ARRB2, SIM2, IGF1, GPNMB, FBLN5, RYBP, GCHFR, IRF9, TST, PRUNE2, SMC1A,
GPX2, MAP1B, LDLRAD4, SORD, APOLD1, TSPAN7, CHN2, OGN, CCL18, PNKP, MYO5C, SIDT2, FIS1, ADD3, PER2, NEBL, ALDH2, CCP110, AKR1C1, TACC2, EGR3, RASA4, THBS3, SPAG7, RNASET2,
H1-0, ZSWIM8, IFT20, GULP1, SPOCK1, AGTPBP1, FOSB, HDAC4, TPSAB1, R3HDM4, TRIM8, AAMDC, ANXA3, GRIA2, TNS1, COL2A1, PHYH, HLA-DMB, CADM1, NCAM1, SC5D, CXCL8, SLC7A8, S100A6, NLGN4X,
MAST2, MDM2, PLLP, CLGN, A2M, EML1, TNFRSF1B, APLP2, ACP3, DYNC1I1, ATP8A1, HGSNAT, DIRAS3, PRELP, RTN3, MUC4, KDM6B, SCGB1A1, LRRN3, TM7SF2, SYT1, MUC16, CHMP4A, TXNIP

Link: https://ncbi.nlm.nih.gov/gene/5368
